Organism: Homo sapiens
Source: Harmonizome dataset LINCS L1000 CMAP Signatures of Differentially Expressed Genes for Small Molecules
Set type: small molecule perturbation
Association: gene-small molecule associations by differential expression of gene following small molecule perturbation
Measurement: gene expression by L1000 assay

Increased expression (45):
- 1060P11.3
- AARS1 (alanyl-tRNA synthetase 1)
- ABHD4 (abhydrolase domain containing 4, N-acyl phospholipase B)
- ACAT2 (acetyl-CoA acetyltransferase 2)
- ACSL3 (acyl-CoA synthetase long chain family member 3)
- CXCL13 (C-X-C motif chemokine ligand 13)
- CYP51A1 (cytochrome P450 family 51 subfamily A member 1)
- DDIT4 (DNA damage inducible transcript 4)
- DDX17 (DEAD-box helicase 17)
- DHCR24 (24-dehydrocholesterol reductase)
- DHCR7 (7-dehydrocholesterol reductase)
- EBP (EBP cholestenol delta-isomerase)
- ELOVL6 (ELOVL fatty acid elongase 6)
- ERG28 (ergosterol biosynthesis 28 homolog)
- FADS1 (fatty acid desaturase 1)
- FADS2 (fatty acid desaturase 2)
- FDFT1 (farnesyl-diphosphate farnesyltransferase 1)
- FDPS (farnesyl diphosphate synthase)
- HMGCR (3-hydroxy-3-methylglutaryl-CoA reductase)
- HMGCS1 (3-hydroxy-3-methylglutaryl-CoA synthase 1)
- IDI1 (isopentenyl-diphosphate delta isomerase 1)
- IGHD (immunoglobulin heavy constant delta)
- IGHM (immunoglobulin heavy constant mu)
- IGKC (immunoglobulin kappa constant)
- IGKV1-5 (immunoglobulin kappa variable 1-5)
- IGKV4-1 (immunoglobulin kappa variable 4-1)
- IGL (immunoglobulin lambda locus)
- IGLJ3 (immunoglobulin lambda joining 3)
- IGLV1-40 (immunoglobulin lambda variable 1-40)
- IGLV2-23 (immunoglobulin lambda variable 2-23)
- IGLV3-19 (immunoglobulin lambda variable 3-19)
- INSIG1 (insulin induced gene 1)
- IRS2 (insulin receptor substrate 2)
- KAT6B (lysine acetyltransferase 6B)
- LDLR (low density lipoprotein receptor)
- LSS (lanosterol synthase)
- MSMO1 (methylsterol monooxygenase 1)
- NHERF1 (NHERF family PDZ scaffold protein 1)
- NPC1 (NPC intracellular cholesterol transporter 1)
- NSDHL (NAD(P) dependent 3-beta-hydroxysteroid dehydrogenase NSDHL)
- SCD (stearoyl-CoA desaturase)
- SLC27A2 (solute carrier family 27 member 2)
- SQLE (squalene epoxidase)
- TM7SF2 (transmembrane 7 superfamily member 2)
- XBP1 (X-box binding protein 1)

Decreased expression (16):
- ADGRL4 (adhesion G protein-coupled receptor L4)
- AQP1 (aquaporin 1 (Colton blood group))
- FABP4 (fatty acid binding protein 4)
- FHL1 (four and a half LIM domains 1)
- ID1 (inhibitor of DNA binding 1)
- IGFBP7 (insulin like growth factor binding protein 7)
- MFAP5 (microfibril associated protein 5)
- NID1 (nidogen 1)
- PDZD2 (PDZ domain containing 2)
- PECAM1 (platelet and endothelial cell adhesion molecule 1)
- PLCB1 (phospholipase C beta 1)
- PLPPR4 (phospholipid phosphatase related 4)
- PROM1 (prominin 1)
- PSMB10 (proteasome 20S subunit beta 10)
- RGS1 (regulator of G protein signaling 1)
- RGS5 (regulator of G protein signaling 5)

Gene list: BRD-K81592585_DM-55-3 BRD-K81592585_VCAP_6.0_h_10.0_um
